# ABAT

Organism: Homo sapiens
Source: Enrichr library LINCS L1000 CRISPR KO Consensus Sigs
Set type: genes differentially expressed after knockdown, knockout, mutation or overexpression of the named gene
Resource: https://maayanlab.cloud/sigcom-lincs/#/Download

Up-regulated or higher (243):
FTL, TNFRSF11B, ANXA4, SOCS2, DSE, GNLY, ASNS, ECI2, ADAMTS1, POLR2J2, ZNF331, XPNPEP1, SERF2, FOLR1, ORC5, SERPINI1, STAT4, SLC38A1, KLRB1, FOSL2, KIT, VAMP8, CD9, GSDME, UROS,
ARF5, TPD52L1, NDUFB7, PXDC1, CXCL10, DYNLT1, IFRD1, NDUFA3, NR4A2, MXI1, SFN, ZIC1, GATAD1, TAF6, TMEM106B, RELB, CCL4, ALOX5AP, COL4A5, OGFOD3, AKR1C3, GPR137B, ABCG1, SDC4, SLC6A8,
MT1F, MICAL2, TFDP2, AKR7A2, PRSS8, CNOT4, ODC1, PPIE, CDK19, BSG, TRAPPC2L, AVPI1, METRN, PEA15, SEMA4C, ATP5MF, MOSPD1, GMPR, GJA1, HMG20B, BASP1, HDDC2, GUK1, SLC7A7, IPO13,
RPS5, TNFRSF9, PHLDA2, IL2RB, BCL2L1, ATP5F1E, IRF9, EMX2, TNFSF10, ZNF394, PDAP1, CAPG, MAGEB2, TMEM134, KRT17, GRB7, UROD, GRIA2, CST7, IFT20, ARNT2, CYBRD1, PTGDS, GZMA, NFKB2,
RGS2, EXOSC4, BIRC3, HPGD, TFPI2, GPX4, TAGLN2, CCR7, RBKS, JCHAIN, CA11, RHOC, SERPINB6, GTPBP1, NKX3-1, PRAME, OAS2, LGALS3, SNAP25, BUD31, USP18, POLR2I, MZT2A, PENK, UFD1,
LYRM4, UBB, MYBL1, FEZ1, ITK, CHAC1, PLA2G4A, COCH, AUTS2, RHOB, RGS10, MXRA7, SULT1C2, GSTP1, APOBEC3G, POLR2J, UCHL1, EVI2A, POP7, TRIB3, FAM117A, RNF19B, ZNF32, GZMH, CRYM,
STC2, LTF, IDO1, TUFT1, UQCR11, POMZP3, FTH1, REL, JUNB, PPOX, ISG15, ADRB2, TENT5C, PTGS2, CXCL13, COX7A2L, PARP12, ABCC4, TBL2, TAX1BP3, HOXC10, CREM, TRIP6, LPAR1, CD86,
TPST2, TUBB4A, ROGDI, CHN1, NKG7, STYXL1, POLR1D, GALNT11, PPDPF, TNFAIP3, POLD4, SMURF2, SH3GLB2, FIS1, SCGB1A1, ZBTB38, ETHE1, SLC48A1, TMEM14B, TIMM22, LMO4, LGALS1, MRPS12, PLD3, ATP6V0E2,
RASGRP1, PON2, CDK2AP2, ACP5, ORC1, MRPL40, SRGN, CD83, LAGE3, TXLNA, PDE4A, ARL4A, ENPP2, CCL5, GPX1, NR4A3, CTSW, PLEKHF1, PRF1, CIB1, COPE, IFIT1, SLC2A1, ZNHIT1, IL32,
IL1B, OAZ3, LARP6, KRT18, XCL1, ATP6V1F, TGM2, FKBP11, WBP2, VCAM1, UBL5, SLC3A1, ZNF395, IFI35, WDR45, MAGEA3, PDGFC, G6PD

Down-regulated or lower (246):
ABCA8 ACKR3 ACTA1 ACTN1 ADGRL2 ADH1B ADIPOQ AEBP1 AKR1B10 ANOS1 AOC3 AOPEP ARHGAP32 ASCL1 ASPH ATP1A1 AZIN1 BAHCC1 BARD1 BEX1 BMP4 C7 CALCA CALCB CALML5
CANX CASK CBFB CCN1 CCN2 CCNL1 CCT5 CD36 CD93 CDH1 CDV3 CEACAM5 CELSR2 CHRDL1 CILP CLEC2B CLINT1 CLTB CNN3 CNR1 COL14A1 COL6A3 COLEC11 COQ8A CPE
CXADR CXCL1 CYP26B1 DAAM1 DDR2 DDX21 DES DHCR24 DHFR DHRS2 DLK1 DMD DNAJB6 DPYSL3 DSG1 EGR1 EIF1AY EIF4G1 EMP1 EMP2 ENPP1 ETS2 FABP4 FABP5 FABP7
FADS2 FBLN2 FCGBP FGFBP1 FHOD3 FKBP5 FLRT2 GAS1 GAS2 GATA6 GPC3 GPX2 GPX3 HBB HEY2 HIPK1 HMGCS1 HNRNPA1 HNRNPA2B1 HNRNPA3 HNRNPAB HNRNPD HNRNPK HNRNPM HOMER2
HS2ST1 HSPB8 ICMT ID4 IGFBP5 IMPA2 INSR IRS1 ITGA6 ITIH2 ITSN1 KANK1 KDM5D KHDRBS3 KLF6 KLK10 KLK7 KLK8 KRT1 KRT15 KRT23 LCN2 LGR4 LGR5 LHFPL6
LIPG LMNB1 LMO2 LRP4 LRP8 LRRFIP1 LY6D LYZ MAFB MATN2 MBD2 MCAM MDFIC MGLL MGP MPZL2 MSL1 MTUS1 MXRA5 MYH11 MYO1B NDN NELL2 NID1 NLGN4X
NOLC1 NPIPA1 NPTX2 NR2F2 NRCAM NRP1 NSG1 NUDT9 OLFM1 PALMD PDLIM3 PDLIM5 PECR PEG3 PKIA PKP2 PLAC8 PLIN1 PLN PNN PNPLA3 PPL PRMT2 PRPH PTBP1
PTGER2 PTPRN2 PTX3 PUF60 RAB25 RASA4 RBM39 RBP1 RET REV3L RGS5 RPS4Y1 RTN2 RTN3 RUFY3 RXYLT1 S100A7 SCG2 SELENOP SERPINB3 SERPINB4 SERPINB5 SERPINF1 SF3B1 SFRP1
SLC39A8 SLC43A3 SLIT2 SLURP1 SORBS1 SPARCL1 SPRY2 SPRY4 SQLE SRPX SRSF1 SRSF5 SRSF6 ST3GAL6 SYBU SYNM TACSTD2 TARDBP TBC1D4 TCERG1 TCN1 TFDP1 TFF3 TFPI THBD
THBS4 TMED5 TMEM100 TMEM70 TMT1A TNC TPPP3 TSPAN13 TSPAN3 TSPAN7 TSPYL5 TUBB6 U2AF1 VWF WEE1 WWP1 YWHAZ ZDHHC13 ZMIZ1 ZNF185 ZNF706
